TSPYL1
Homo sapiens, Harmonizome dataset CM4AI KOLF21J CRISPRi Gene Perturbation Atlas

TSPY-like 1. The protein encoded by this gene is found in the nucleolus and is similar to that of a family of genes on the Y-chromosome. This gene is intronless. Defects in this gene are a cause of sudden infant death with dysgenesis of the testes syndrome (SIDDT). [provided by RefSeq, Dec 2009] (NCBI Entrez Gene Database, 7259)

Set type: gene perturbation
Association: gene-gene perturbation associations by differential expression of gene A following perturbation of gene B
Measurement: gene expression by RNA-seq

Increased expression (260):
INHBC, EPHX4, OLIG1, SIGLEC7, MSC, ASB10, TUBB8, MFAP5, SLC9C2, ANKRD34A, C11orf87, ABCG5, UCP3, TRPC6, MAP7D3, CARD16, COLEC10, SLC26A4, ADGRE3, DUXB, OR51A7, RSPH6A, TRIM17, BTLA, TMEM151A,
OR2B6, MS4A15, SLC28A2, TPH1, NRSN1, MEIG1, KRTAP13-4, CD34, TMEM52B, NPC1L1, LKAAEAR1, GHRH, DCST1, PASD1, TLDC2, MYL3, FAM110D, ZNF324B, DLX4, TCP11, ADAT3, TMEM121, LRRC61, GPR101, YIF1B,
ACOT12, CAPS, BMP5, GPD1, CST11, SPMIP10, ZAR1, AANAT, CAPN9, ELOVL3, OR2T8, KRT86, FMO2, MLN, OR1C1, WNT16, RAB36, OTOA, DDC, PHF24, EPCIP, THSD8, RAMACL, CTXND1, RHEX,
H3-7, FYB2, MUCL3, CFAP299, SPACDR, GGTA1, MYL10, FAM228A, CATSPER3, THPO, CFAP99, PRB3, SLFN14, DNAI2, DDX47, PRKAG3, USH1G, NTRK2, PIGZ, C10orf67, ZIC4, TLR8, PARVG, POU2F3, ASIC3,
WNT9B, GDF6, GDF9, FMR1NB, IL1R1, CLDN22, EXOC3L1, PGC, ELF4, ARHGAP20, SPO11, LAIR1, F2RL2, C16orf78, CPA3, MAMLD1, TRIM50, RASGRP3, COL17A1, EMILIN1, CAMK2B, CDHR4, GLOD5, MRLN, SMKR1,
RNF112, ZNF541, KCNS1, C11orf91, CYP2C18, CXCR6, KRT222, CPSF4L, ANKRD20A1, LRRK2, SRGN, SH2D1B, CYP2D6, RAB27B, TPSAB1, INSL6, ABLIM3, POU4F1, OPALIN, PPP1R27, SLC17A6, LHX2, IDI2, SLC6A20, EGR2,
TTC16, CFAP47, ITGA10, MXRA5, ZGLP1, RBM24, SIGLEC11, PRSS38, TMEM31, KLK11, RABL6, MSLN, ESAM, CPO, ADAM29, PIK3C2G, ACSM4, JPH2, TGM6, CCNI2, MC5R, EIF3CL, PSORS1C1, C17orf78, TECRL,
PPY, CD8A, NPPA, LOXL4, DEFB134, RAB7B, CEACAM21, CEACAM20, RP1, RNF222, FBH1, TMBIM1, RILPL2, ADAMTS15, PROB1, IL18, MEIOB, SMIM26, ZCCHC8, SHBG, UBE2H, ASB14, STYK1, ARHGEF26, MKS1,
ZNF562, SQLE, ABL1, NUP205, C1orf74, ZEB1, LSG1, RCAN1, ALKBH3, NACAD, NR4A2, RAD9B, OSTF1, PRSS36, NUTM1, SH3BGRL, PALLD, WASHC5, RICTOR, EEF1AKMT3, CACNA2D4, NHSL1, GBA3, GPR179, ELK3,
MYCT1, FRAT1, ACTA2, DHRS12, WDR76, SOX12, SMAD2, PLEKHH3, MARF1, ZNF593, DHX58, LSMEM2, TCF4, HS3ST5, RGS12, DHX38, SYN2, GOLM1, ZNF253, MLH1, NRDC, WSB2, PRR3, SARNP, SSH2,
MEIS3, GPBP1, KLRG2, TATDN1, GPAT4, SH3BP5, PRRC2B, CNDP2, SLC25A42, PEG10

Decreased expression (131):
NR6A1, FOSL2, ACTRT3, SEMA7A, CAMK1G, CGGBP1, ADRA2B, VENTX, BRINP2, COL8A2, KRTAP5-11, DUSP15, ZNF404, HORMAD2, EFCAB8, LRRC66, PCDHGB1, STAB1, TMEM200C, KCTD4, SLC51B, SLITRK3, SLC4A9, FSTL3, DBH,
GDPGP1, ORM2, TLR3, CITED1, CACNG2, SEZ6L, TMEM272, PVALEF, ALOX12B, CSDC2, CPNE8-AS1, AGT, CCDC170, KLK6, CCDC159, FSHR, UBAP1, GPRIN3, CYB5R1, MATN4, ZNF408, SYMPK, PRPF3, IFI27L2, NSMCE3,
SH2D3C, C1QL1, MPP3, SLC35G1, ENY2, SGSM1, ABCB9, ABT1, ZNF276, SH2B1, MATR3, RPH3AL, HNRNPA1L2, FA2H, NRBP2, PUS10, PTK2B, KARS1, CLK3, SLC14A1, KIAA0513, GSG1L, TEK, BRD7, ABHD6,
ZW10, ZC3HC1, AMPD2, TBCB, DDX31, RBM46, JAKMIP3, C1S, HSD17B1, MLANA, MCOLN3, ATP7A, TMEM121B, CEP57, ZMYM5, HGSNAT, THOC7, SULF1, PPP1R17, SERTAD4, CASKIN1, TMC8, DCLK2, KCNJ11, SEC24D,
GABARAPL2, SPINT1, AMD1, TSNARE1, SPON1, LYPLAL1, ZBTB4, ETV4, SNX33, SKA1, ZNF77, SEPTIN5, ACVR1C, DOK3, RPP25L, COX7C, CDK11B, EIF1AX, FAM171A1, LITAF, TLCD2, PNPLA4, RINL, FBXO27, ABCA2,
RGS22, TMUB2, GOLGA2, ADCY5, POLG2, APH1A
